Gene set: BRD-A18328003_GDC-0980_SKBR3_3_h_0.12_um
Species: Homo sapiens
Database: Harmonizome dataset LINCS L1000 CMAP Signatures of Differentially Expressed Genes for Small Molecules
Set type: small molecule perturbation
Association: gene-small molecule associations by differential expression of gene following small molecule perturbation
Measurement: gene expression by L1000 assay

Increased expression (41):
1060P11.3, ACTA2, ANK3, BHLHE40, CD36, CDKN1B, DOK5, ERBB3, FAM13A, FAS, FLRT2, FOLR1, GARRE1, GPNMB, GRB7, GSTM3, HBP1, ID4, IMPA2, ITM2A, KAT6B, KLHL24, LYRM1, NEFL, NR2F2,
NTS, P3H2, PALLD, PEG3, PNRC1, PTGS2, RBM47, SCNN1A, SELENBP1, SFRP1, SFTPA2, SPARC, STAR, TACSTD2, TPD52L1, TSC22D1

Decreased expression (32):
- ADIRF (adipogenesis regulatory factor)
- CA2 (carbonic anhydrase 2)
- CBR3 (carbonyl reductase 3)
- CCND1 (cyclin D1)
- CCNE2 (cyclin E2)
- CEACAM5 (CEA cell adhesion molecule 5)
- DENND2D (DENN domain containing 2D)
- DUSP5 (dual specificity phosphatase 5)
- GNAS (GNAS complex locus)
- H1-0 (H1.0 linker histone)
- HOXA10 (homeobox A10)
- HPGD (15-hydroxyprostaglandin dehydrogenase)
- ID1 (inhibitor of DNA binding 1)
- JADE2 (jade family PHD finger 2)
- JMJD6 (jumonji domain containing 6, arginine demethylase and lysine hydroxylase)
- MARCKS (myristoylated alanine rich protein kinase C substrate)
- MMP1 (matrix metallopeptidase 1)
- MTCL1 (microtubule crosslinking factor 1)
- NCAM1 (neural cell adhesion molecule 1)
- PCDH9 (protocadherin 9)
- PLK2 (polo like kinase 2)
- PSCA (prostate stem cell antigen)
- RAMP1 (receptor activity modifying protein 1)
- RRS1 (regulator of ribosome synthesis 1)
- S100P (S100 calcium binding protein P)
- SLC7A1 (solute carrier family 7 member 1)
- SPINK1 (serine peptidase inhibitor Kazal type 1)
- THBS1 (thrombospondin 1)
- TNFRSF21 (TNF receptor superfamily member 21)
- TUBB2A (tubulin beta 2A class IIa)
- UBE2E3 (ubiquitin conjugating enzyme E2 E3)
- UPK1B (uroplakin 1B)
